Organism: Homo sapiens
Source: Enrichr library HDSigDB Human 2021
Set type: gene signatures collected for Huntington's disease research
Resource: https://www.hdinhd.org/

Genes (77):
ABHD5 ACADL ADAMTS1 AEBP1 AIF1L ALDH9A1 AMOTL2 APOBEC1 BNIP3L BPGM CALD1 CAT CCDC163 CCDC190 CD9 CEROX1 CLDND1 COL9A1 CTSO DLL4 DPY19L1 EFNA1 ELOVL7 ENPP2 FRMD5
FUT2 FUT2BP GOLGA7 GPRC5C GYG1 H1-0 HADH HHEX IL11 KRCC1 LAP3 MAGT1 MBOAT1 MMP2 NAB1 NINJ2 NMRK1 OLFML1 PAICS PEX2 PIGA PLEKHO2 PPFIBP2 PROS1 PRPS2
PRR5L RAPGEF4 RDH5 RFFL RFTN2 RNF13 RNLS S100A16 SACK1H SEC11C SEPTIN2 SHTN1 SLC15A3 SLC16A1 SLC22A8 SOX2-OT SPAAR SSPN ST3GAL6 STXBP3 SVIP SYPL1 TLR3 TPMT TRIM36
WIPI1 ZNF496

Gene set: Striatum RNA M53 Module (Palevioletred3) PMID26900923
Study: PMID:26900923
